# Butoconazole

Organism: Homo sapiens
Source: Enrichr library LINCS L1000 Chem Pert Consensus Sigs
Set type: genes differentially expressed after treatment with a drug or compound
Resource: https://maayanlab.cloud/sigcom-lincs/#/Download

Up-regulated or higher (243):
ABCC3 ACAT2 ACTB ADAMDEC1 ADH1B ADH5 ADIPOQ AGPAT5 AHSP AIMP2 AKR1C1 AKR1C2 AKR1C3 ALDH1B1 ALDOA ALG5 ANGPT1 ANGPTL2 APIP ARHGEF40 ASNS ATP10B ATP5F1C ATP5PF AURKB
BEX4 BLVRB BMP4 BST2 CAPZA2 CBS CCL11 CCNA2 CCND2 CD36 CD46 CDX1 CEACAM5 CEACAM7 CFTR CHAC1 CHGB CIDEA CITED2 CLCA1 CNIH4 CNN3 COMP COX7B COXFA4
CPE CREB1 CXCL11 CXCL14 CXCL9 CYC1 CYP51A1 DACH1 DEFA5 DEFA6 DENR DHCR24 DHCR7 DHDDS DLD DNAAF5 DNAJA3 DNAJB6 DNASE1L3 DPYSL3 DSE DUOX2 DVL1 DYRK3 EIF4EBP1
EPHB2 ETFA FABP1 FABP4 FADS2 FAM120A FASN FASTKD1 FBN1 FN1 FNDC3A FSTL1 FZD5 G0S2 G3BP1 GAPDH GBE1 GCG GGH GLS GNAS GPA33 GPX2 GPX3 GREM1
GSE1 GSTT1 HACD1 HBD HIGD1A HLTF HMBS HOXD1 HSPA13 IARS2 ICAM4 ID1 IFITM1 IFRD1 IFRD2 IGFBP5 IL13RA2 INAVA IPO5 IRAK1 ITGA6 JCHAIN KIF14 KRCC1 KRT20
L1CAM LAGE3 LARP1 LGALS4 LMNA LPIN1 LPL LRRC15 LSS LUM MAN2A1 MAP7 MAST2 MCOLN1 MCTP2 MDFIC MGAT4B MICAL2 MINDY1 MINPP1 MMP3 MN1 MRPL42 MRPS16 MSMO1
MUC2 MXRA8 MYO1D NDN NDUFS1 NOTCH1 NSD2 NUSAP1 PCK1 PCLAF PCSK1 PDZK1IP1 PER3 PHACTR2 PIEZO1 PIGR PIP4K2B PLA2G2A PLAGL1 PLEC PLIN1 PLN PLXNC1 POLR2L POU2AF1
PPP1R14B PRDX2 PRDX4 PRKAR2B PSAT1 PTGER2 PTPN11 PURA QPCT RAB32 RAD23B RAP2A REG1A REG1B REG3A RHOBTB3 RNF144A RPS5 RRS1 SCD SEC24A SEMA3C SLC25A46 SLC7A1 SLC7A8
SMPDL3A SOD2 SPARC SPINK1 SPINK2 SPTSSA SQLE SRC SREBF1 SST ST3GAL4 SUPV3L1 TALDO1 TCEAL9 TENM3 TGFB1 TGFBI TIMM13 TIMP3 TM7SF2 TMEM14B TMEM158 TMPRSS2 TNC TNFRSF17
TNIP1 TOX3 TPCN1 TRIM14 TSPAN12 TSPAN4 TXNDC9 UBA2 UFM1 UGT2B17 UNC119B UQCRQ USP7 VBP1 WIPF1 YME1L1 ZBED5 ZG16

Down-regulated or lower (244):
ABCG2, ADAMTS1, ADD3, ADIRF, ADRB2, AKAP12, ALDH1A1, ALOX5AP, ANO1, ANXA1, ANXA10, APBB2, APMAP, APOD, AQP4, ARAP2, ARHGAP25, ARHGAP29, ASAP2, ASRGL1, ATP2B1, B4GALT5, BACH2, BBOF1, BBOX1,
BCL2L1, BCL3, BIK, BIN1, BLNK, C3AR1, CAPN3, CASP4, CCDC88A, CCN1, CD72, CES1, CFAP20, CFAP69, CHST15, CIAO3, CLEC11A, CLU, CMTM6, COBL, CPM, CRIP1, CSNK2A2, CSRP1, CSRP2,
CST3, CSTA, CX3CL1, CX3CR1, CXCL8, DEFB1, DEPTOR, DHRS2, DIO1, DKK1, DLK1, DLX5, DRC9, DUSP6, EFHD1, EMX2, ENPP2, EPCAM, EPHX1, ERGIC3, ESR1, ETNK1, EYA2, EZR, FAM107A,
FAM234B, FASTKD5, FCER1G, FCGRT, FMO2, FPR1, FXR1, GLDC, GLG1, GOLGA8H, GPM6A, GPM6B, GPX7, GRAMD1C, GRIA2, GSTK1, GSTP1, HAL, HOXC6, HSPA2, ID4, IER2, IGF2BP3, IGFBP2, IKZF1,
IL17RB, INSR, IRF6, JUN, KCNJ16, KCNJ2, KCNMB1, KDM3A, KIAA0040, KLHL24, KMO, KRT13, KRT14, KRT15, KRT19, KRT5, KRT7, LAIR1, LAMA3, LAMP5, LDB2, LHPP, LTF, MAGEA12, MAGEA3,
MAOB, MID1, MLF1, MLLT11, MPPED2, MS4A3, MSX1, MT1E, MT1F, MT1G, MT1H, MT1HL1, MT1M, MT1X, MT2A, MTCL1, MXRA7, MYBPC1, MYLK, MYOF, NDRG1, NLGN4X, NME5, NRN1, NTRK2,
NUDT11, NUDT9, NXT2, OPHN1, P2RY14, PAK1, PBX1, PDE4B, PDE8B, PEG3, PELI2, PENK, PIR, PLCB1, PLLP, PLPP2, PLSCR4, PRAME, PRF1, PRKCB, PRSS21, PTGDS, PTHLH, PTN, RAB40B,
RALY, RASSF2, RBP1, REEP1, RESF1, RGCC, RGS4, RHOB, RIMS3, S100A11, S100A8, SCGB1A1, SCGB1D2, SCGB2A1, SCGB2A2, SDC4, SERPINA1, SERPINA3, SERPINA5, SF3A2, SFRP1, SHTN1, SLC15A2, SLC16A4, SLC1A1,
SLC25A14, SLC2A3, SLC2A5, SLC35A2, SLPI, SOX17, SPA17, SPINT2, STC2, STEAP1, STIMATE, STK32B, SYNM, SYT1, TAC1, TACSTD2, TCN1, TF, TGFBR2, TIAM1, TMEM45A, TMSB15A, TNFRSF21, TNFSF10, TP63,
TPM2, TPPP3, TRAF3IP2, TRIM38, UBA1, UCHL1, UGT2B28, VAMP1, VAMP8, VPREB1, WASF2, WDTC1, WFDC2, WIF1, YPEL5, ZNF107, ZNF423, ZNF586, ZW10
